# CPC005 HA1E 6H-purvalanol a-10.0

Organism: Homo sapiens
Source: Enrichr library LINCS L1000 Chem Pert
Set type: genes differentially expressed after treatment with a drug or compound
Resource: https://clue.io/

Up-regulated or higher (118):
- AASS (aminoadipate-semialdehyde synthase)
- ABCF1 (ATP binding cassette subfamily F member 1)
- ADCK2 (aarF domain containing kinase 2)
- ADCY9 (adenylate cyclase 9)
- ADH5 (alcohol dehydrogenase 5 (class III), chi polypeptide)
- AHCYL2 (adenosylhomocysteinase like 2)
- AKR1C3 (aldo-keto reductase family 1 member C3)
- ALDOB (aldolase, fructose-bisphosphate B)
- ANK1 (ankyrin 1)
- APOA1 (apolipoprotein A1)
- APOE (apolipoprotein E)
- APOOL (apolipoprotein O like)
- ARFGAP1 (ARF GTPase activating protein 1)
- ARSD (arylsulfatase D)
- ATOSB (atos homolog B)
- BDH2 (3-hydroxybutyrate dehydrogenase 2)
- BHMT2 (betaine--homocysteine S-methyltransferase 2)
- BMAL1 (basic helix-loop-helix ARNT like 1)
- BRD3OS (BRD3 opposite strand)
- BTBD7 (BTB domain containing 7)
- CALHM2 (calcium homeostasis modulator family member 2)
- CCND2 (cyclin D2)
- CDC45 (cell division cycle 45)
- CDK16 (cyclin dependent kinase 16)
- CLCN4 (Cl-/H+ antiporter 4)
- CLIP1 (CAP-Gly domain containing linker protein 1)
- CPOX (coproporphyrinogen oxidase)
- CTDP1 (CTD phosphatase 1)
- CTNNAL1 (catenin alpha like 1)
- CTTN (cortactin)
- DCAF11 (DDB1 and CUL4 associated factor 11)
- DECR2 (2,4-dienoyl-CoA reductase 2)
- DPF2 (double PHD fingers 2)
- DTNB (dystrobrevin beta)
- EDA2R (ectodysplasin A2 receptor)
- EHD2 (EH domain containing 2)
- EPHX2 (epoxide hydrolase 2)
- ERG28 (ergosterol biosynthesis 28 homolog)
- ETF1 (eukaryotic translation termination factor 1)
- FRZB (frizzled related protein)
- GABRA6 (gamma-aminobutyric acid type A receptor subunit alpha6)
- GAPDH (glyceraldehyde-3-phosphate dehydrogenase)
- GINS3 (GINS complex subunit 3)
- GPALPP1 (GPALPP motifs containing 1)
- HEXIM1 (HEXIM P-TEFb complex subunit 1)
- HSPG2 (heparan sulfate proteoglycan 2)
- HUNK (hormonally up-regulated Neu-associated kinase)
- HUS1 (HUS1 checkpoint clamp component)
- ID4 (inhibitor of DNA binding 4)
- IDS (iduronate 2-sulfatase)
- IDUA (alpha-L-iduronidase)
- IER3IP1 (immediate early response 3 interacting protein 1)
- IFNA14 (interferon alpha 14)
- IFT81 (intraflagellar transport 81)
- IGFBP1 (insulin like growth factor binding protein 1)
- IGFBP2 (insulin like growth factor binding protein 2)
- IGHM (immunoglobulin heavy constant mu)
- IL12A (interleukin 12A)
- IL22RA1 (interleukin 22 receptor subunit alpha 1)
- IL27RA (interleukin 27 receptor subunit alpha)
- INHBE (inhibin subunit beta E)
- ITCH (itchy E3 ubiquitin protein ligase)
- ITGA2B (integrin subunit alpha 2b)
- ITGB4 (integrin subunit beta 4)
- ITGB5 (integrin subunit beta 5)
- KCND3 (potassium voltage-gated channel subfamily D member 3)
- KIF18B (kinesin family member 18B)
- KLHL20 (kelch like family member 20)
- LAMA1 (laminin subunit alpha 1)
- LIMCH1 (LIM and calponin homology domains 1)
- MARS1 (methionyl-tRNA synthetase 1)
- MTHFD2 (methylenetetrahydrofolate dehydrogenase (NADP+ dependent) 2, methenyltetrahydrofolate cyclohydrolase)
- NOS2 (nitric oxide synthase 2)
- NPEPL1 (aminopeptidase like 1)
- NPRL3 (NPR3 like, GATOR1 complex subunit)
- NR0B1 (nuclear receptor subfamily 0 group B member 1)
- NR0B2 (nuclear receptor subfamily 0 group B member 2)
- NR2E3 (nuclear receptor subfamily 2 group E member 3)
- NR4A3 (nuclear receptor subfamily 4 group A member 3)
- NRP1 (neuropilin 1)
- NRXN2 (neurexin 2)
- PAX4 (paired box 4)
- PCLAF (PCNA clamp associated factor)
- PDIA6 (protein disulfide isomerase family A member 6)
- PHC1 (polyhomeotic homolog 1)
- PIGF (phosphatidylinositol glycan anchor biosynthesis class F)
- PLCE1 (phospholipase C epsilon 1)
- PPP1CA (protein phosphatase 1 catalytic subunit alpha)
- PRAF2 (PRA1 domain family member 2)
- PRR16 (proline rich 16)
- PTMA (prothymosin alpha)
- PVR (PVR cell adhesion molecule)
- RASA1 (RAS p21 protein activator 1)
- RASGRP2 (RAS guanyl releasing protein 2)
- REEP4 (receptor accessory protein 4)
- RNF39 (ring finger protein 39)
- RPA1 (replication protein A1)
- RREB1 (ras responsive element binding protein 1)
- RTN3 (reticulon 3)
- SHTN1 (shootin 1)
- SOS2 (SOS Ras/Rho guanine nucleotide exchange factor 2)
- SYNRG (synergin gamma)
- SYTL2 (synaptotagmin like 2)
- TANK (TRAF family member associated NFKB activator)
- TBC1D1 (TBC1 domain family member 1)
- TCF12 (transcription factor 12)
- TGM2 (transglutaminase 2)
- TJP1 (tight junction protein 1)
- TNK2 (tyrosine kinase non receptor 2)
- TOX4 (TOX high mobility group box family member 4)
- TRPM3 (transient receptor potential cation channel subfamily M member 3)
- WASHC3 (WASH complex subunit 3)
- WASHC4 (WASH complex subunit 4)
- YRDC (yrdC N6-threonylcarbamoyltransferase domain containing)
- ZKSCAN4 (zinc finger with KRAB and SCAN domains 4)
- ZNF287 (zinc finger protein 287)
- ZWILCH (zwilch kinetochore protein)
- ZWINT (ZW10 interacting kinetochore protein)

Down-regulated or lower (123):
AAK1, ABCC10, ABCC3, ABHD2, ADCY2, ADGRB3, AFM, AGK, AICDA, ALDH9A1, ANK3, AOX1, APMAP, APPBP2, ARHGAP25, ARHGAP4, ARHGEF40, ARID1A, ARID4B, ARNT2, ASB1, ASXL2, ATF7IP, ATP2C1, ATP6V1D,
AZGP1P1, B3GALT1, BABAM2, BBS4, BCAT2, BCLAF1, BECN1, BLM, BLNK, BNC2, BRF2, C2CD2, C3, CAPN1, CARMIL1, CCDC22, CCL5, CCR9, CD28, CD63, CD84, CD86, CDC14B, CDC42, CDH18,
CEACAM5, CENPC, CENPM, CEP164, CFLAR, CHD7, CHIC2, CHM, CLEC4A, CLEC4M, CNTNAP1, COL10A1, COL2A1, COL4A6, COL5A1, CPSF1, CREBL2, CUL4A, CXCR1, CYP4B1, DAXX, DICER1, DLGAP1, DNAAF2, DNAH3,
DOK4, DYNC2LI1, EDNRB, EGR4, EHMT1, EML3, FBXW4P1, FFAR2, FOXO4, FPR3, FRAT1, FST, GCAT, GDI2, GET1, GK, GNRHR, GPATCH3, GPRASP3, HEBP1, HOMER2, HROB, IL6ST, ITGB5, LYRM1,
MAMLD1, MBD1, OXSM, PGRMC1, PHKG2, PLA2G15, PPP1R17, PRDX6, PSMB10, PSME2, RAC2, RFC2, RPN1, SDHB, SEC61A2, SMG7-AS1, SNTB2, STAT5B, TFDP1, TMEM230, TWF2, UFM1, VPS28
